# DCUN1D3

Organism: Homo sapiens
Source: CM4AI KOLF21J CRISPRi Gene Perturbation Atlas, Harmonizome

Up-regulated genes (273):
UNC13D, ZNF44, EDN1, ASPSCR1, STRIP1, TEKTL1, GSDMA, C11orf87, TMC8, DNAAF11, CFAP74, SOST, RARRES1, ATL2, AGAP2, EOLA1, CCDC178, CFAP299, SYNPR, SPACDR, DAPL1, PTPRQ, INO80D, SMIM17, ANXA6,
LRRC71, ARL8A, NEURL4, ITGA11, GRPEL1, CX3CR1, SEL1L2, AZIN2, OR1A1, CD247, LY6G6D, LRRC74B, PGLYRP2, ISL2, ODAD2, CDCP2, BCAS1, LRRC15, RP1, MYL11, OPTC, TSSK6, CFAP144, NPY1R, RHCG,
CCR9, TNFRSF6B, SGK2, TPH2, BTBD17, TMEM236, CCDC15, KCNJ1, CALR3, APOA1, NFKBIL1, GDF6, RUNDC3A, SF3A2, TM7SF3, FBXO27, SPINK1, CCDC83, RASL11A, BAIAP2L2, RAD21L1, CYP2C18, TRAPPC13, MCCD1, CACNA1C,
CFAP126, NUTM2E, TGFB2, RBM46, ZNF99, MYF5, ADGRE1, NTRK1, GLB1L, GABRA2, THSD7A, GPCPD1, SPDYE17, TRAPPC11, SGSH, HSPB6, DMBX1, BTBD1, PICALM, FAM13A, PITX2, ELMOD1, BTBD16, MECR, SERPINE1,
MGARP, KLF5, CNTF, RNASEL, MAEL, PADI1, OR2A25, FSTL5, TEKT1, ARHGDIG, GPRC6A, C2CD4D, GIMAP2, NTRK2, B3GNT9, GIPC3, GALNT16, LVRN, RBM20, DOC2B, OC90, BTN1A1, GJA3, AZGP1, PF4V1,
DCUN1D5, EMC8, AMIGO1, VSIG10L2, SLC39A5, MLIP, ALDH8A1, KCTD21, DENND6B, PRPF39, PABPC4L, OR10A3, HBG2, ZMYND12, PEPD, ZNF324B, ZFP92, YME1L1, H4C9, STYXL2, KRT222, KDM6B, BEX3, C1QTNF2, DEFB106B,
GRIN2D, MED17, CYP2C19, NKX6-1, SNAPC4, FOXD1, MUC7, ZCCHC12, FNDC1, SERPINB11, TAPBPL, SNPH, TXLNB, LOC122539214, SHC2, GLUL, TTLL2, MEFV, AASDH, YIPF7, RCSD1, LGALS4, ECHDC1, ARGFX, UHRF2,
THAP8, NAPEPLD, S100Z, FPR2, ACP4, LIPT2, PCDHGB1, CDKN2B, FIMP1, TMEM169, TCP11L2, PDF, PPP2R5B, C1QL2, CTPS2, OR51M1, GRM6, HSD17B3, TXNDC2, CNGB3, MCUR1, MSMP, APOL4, BCAR3, JADE2,
RPL3L, PMCH, PRDM11, NRGN, NKX3-1, PAPOLB, FAM153A, MSC, HIGD1C, CHMP7, PCDHB3, POPDC3, WNT2, FMNL1, GTF2A1L, ZNF222, RBIS, NPSR1, PCDH19, LAMA4, COPB2, ZBTB16, PABPC1L2A, RASGRP3, TRPV3,
REN, HIPK3, EMILIN1, XCL2, PCDHB11, PHF13, ZNF408, GNAL, KCNS1, HSD3B7, F5, H2AC12, PSMC4, CT55, FAM167B, TDRD6, SLA2, CLIP4, MIX23, OR56B1, EXD1, LCN1, LCP1, SPDYE2B, DNAJC22,
CHODL, CTNNB1, MIB1, CISH, GJB3, PROP1, SLC22A1, FPR3, TCP11L1, IRX5, HLX, PROKR2, HPGD, DSG3, BMP8A, ERFL, SHC4, IL2RB, BPIFC, PTPN7, MR1, PGRMC2, ZC3H11B
